Organism: Homo sapiens
Source: Enrichr library LINCS L1000 Chem Pert
Set type: genes differentially expressed after treatment with a drug or compound
Resource: https://clue.io/

Up-regulated or higher (40):
ADAMTS7, ADSS2, AKAP13, AKT3, ANKMY1, ARHGAP33, ASIC2, ATP2A3, ATP5PO, BABAM2, BTNL3, CA12, CA6, CALU, CASP10, CASP2, CCHCR1, CCL5, CD7, CDH2, COPE, CSNK2A1, DLG1, DUSP10, EHMT1,
FOXG1, GAPDH, GYG2, HBB, HNRNPA3, IGFBP1, MNAT1, NOP14-AS1, NOTCH1, PGRMC1, PPIL2, RAD51C, RAI14, RETREG2, TMEM132A

Down-regulated or lower (25):
ATP8B2, BNIP3, CLCNKB, COL10A1, DNMT1, EPHX2, ERVMER34-1, HIC2, IMPG1, INO80B, INPP5D, IRS4, ITM2B, KIF18B, KRT19P2, MARF1, MPP3, NTRK2, PGAM1, PMVK, PRR5, PUS7L, PVR, RAP2A, TAFAZZIN

Set: CPC019 VCAP 6H-BRD-K61105081-10.0
